Organism: Homo sapiens
Source: Enrichr library LINCS L1000 Chem Pert
Set type: genes differentially expressed after treatment with a drug or compound
Resource: https://clue.io/

Up-regulated or higher (119):
- HUNK (hormonally up-regulated Neu-associated kinase)
- ZKSCAN5 (zinc finger with KRAB and SCAN domains 5)
- KAT7 (lysine acetyltransferase 7)
- C11orf71 (chromosome 11 open reading frame 71)
- WNT7A (Wnt family member 7A)
- HSPH1 (heat shock protein family H (Hsp110) member 1)
- LIMCH1 (LIM and calponin homology domains 1)
- NPEPL1 (aminopeptidase like 1)
- PKLR (pyruvate kinase L/R)
- FXYD3 (FXYD domain containing ion transport regulator 3)
- FOXC2 (forkhead box C2)
- ZNF586 (zinc finger protein 586)
- GOLGA2 (golgin A2)
- DYNC1LI1 (dynein cytoplasmic 1 light intermediate chain 1)
- APMAP (adipocyte plasma membrane associated protein)
- ESR1 (estrogen receptor 1)
- SPINK2 (serine peptidase inhibitor Kazal type 2)
- RPA1 (replication protein A1)
- SLC22A1 (solute carrier family 22 member 1)
- HSP90B1 (heat shock protein 90 beta family member 1)
- ENPP1 (ectonucleotide pyrophosphatase/phosphodiesterase 1)
- CD44 (CD44 molecule (IN blood group))
- RHOV (ras homolog family member V)
- RFX1 (regulatory factor X1)
- BTN2A2 (butyrophilin subfamily 2 member A2)
- HUS1 (HUS1 checkpoint clamp component)
- HERC6 (HECT and RLD domain containing E3 ubiquitin protein ligase family member 6)
- WSB2 (WD repeat and SOCS box containing 2)
- PEBP1 (phosphatidylethanolamine binding protein 1)
- ALG8 (ALG8 alpha-1,3-glucosyltransferase)
- CACNA1B (calcium voltage-gated channel subunit alpha1 B)
- PHGDH (phosphoglycerate dehydrogenase)
- ADAMTS8 (ADAM metallopeptidase with thrombospondin type 1 motif 8)
- PDIA5 (protein disulfide isomerase family A member 5)
- PLXDC1 (plexin domain containing 1)
- PRX (periaxin)
- PLXNA1 (plexin A1)
- ASXL2 (ASXL transcriptional regulator 2)
- ARHGAP33 (Rho GTPase activating protein 33)
- REEP4 (receptor accessory protein 4)
- SLC38A7 (solute carrier family 38 member 7)
- CEP104 (centrosomal protein 104)
- PPP1R14B (protein phosphatase 1 regulatory inhibitor subunit 14B)
- FRMPD1 (FERM and PDZ domain containing 1)
- CTRB2 (chymotrypsinogen B2)
- SLC30A10 (solute carrier family 30 member 10)
- RREB1 (ras responsive element binding protein 1)
- L1CAM (L1 cell adhesion molecule)
- ITGA5 (integrin subunit alpha 5)
- SSTR3 (somatostatin receptor 3)
- PTPRF (protein tyrosine phosphatase receptor type F)
- ATP8B4 (ATPase phospholipid transporting 8B4 (putative))
- UTP25 (UTP25 small subunit processome component)
- POLR3F (RNA polymerase III subunit F)
- ITGA2B (integrin subunit alpha 2b)
- NRXN2 (neurexin 2)
- PRKCI (protein kinase C iota)
- RIMS2 (regulating synaptic membrane exocytosis 2)
- DICER1 (dicer 1, ribonuclease III)
- HTR3A (5-hydroxytryptamine receptor 3A)
- CDC14B (cell division cycle 14B)
- DTNB (dystrobrevin beta)
- NOX4 (NADPH oxidase 4)
- EN1 (engrailed homeobox 1)
- UBE2C (ubiquitin conjugating enzyme E2 C)
- SERPINB13 (serpin family B member 13)
- SERPINA6 (serpin family A member 6)
- LMO4 (LIM domain only 4)
- ZFAND5 (zinc finger AN1-type containing 5)
- KCNS3 (potassium voltage-gated channel modifier subfamily S member 3)
- SLC26A1 (solute carrier family 26 member 1)
- HLA-DRA (major histocompatibility complex, class II, DR alpha)
- CALU (calumenin)
- PLXNB1 (plexin B1)
- SNAPC3 (small nuclear RNA activating complex polypeptide 3)
- RNASEH2A (ribonuclease H2 subunit A)
- BNIP3 (BCL2 interacting protein 3)
- CLN5 (CLN5 lysosomal BMP synthase)
- IFT81 (intraflagellar transport 81)
- DTNA (dystrobrevin alpha)
- SOD2 (superoxide dismutase 2)
- KHDRBS3 (KH RNA binding domain containing, signal transduction associated 3)
- PRNP (prion protein (Kanno blood group))
- OPRM1 (opioid receptor mu 1)
- LSM14A (LSM14A mRNA processing body assembly factor)
- SQLE (squalene epoxidase)
- PLCB3 (phospholipase C beta 3)
- FN1 (fibronectin 1)
- PRCP (prolylcarboxypeptidase)
- TWF2 (twinfilin actin binding protein 2)
- PTMA (prothymosin alpha)
- TMT1A (thiol methyltransferase 1A)
- TAOK2 (TAO kinase 2)
- IGHM (immunoglobulin heavy constant mu)
- PODXL (podocalyxin like)
- IPO13 (importin 13)
- CCDC59 (coiled-coil domain containing 59)
- SLC38A6 (solute carrier family 38 member 6)
- CIAO3 (cytosolic iron-sulfur assembly component 3)
- LAMB4 (laminin subunit beta 4)
- DLD (dihydrolipoamide dehydrogenase)
- MELK (maternal embryonic leucine zipper kinase)
- ADRA1A (adrenoceptor alpha 1A)
- ARHGAP28 (Rho GTPase activating protein 28)
- NQO2 (N-ribosyldihydronicotinamide:quinone dehydrogenase 2)
- GAS2 (growth arrest specific 2)
- SRPK3 (SRSF protein kinase 3)
- PLSCR2 (phospholipid scramblase 2)
- LAMP2 (lysosome associated membrane protein 2)
- SLC29A1 (solute carrier family 29 member 1 (Augustine blood group))
- RFPL2 (ret finger protein like 2)
- GTF2E2 (general transcription factor IIE subunit 2)
- CD40 (CD40 molecule)
- ATP6V0B (ATPase H+ transporting V0 subunit b)
- SLC3A2 (solute carrier family 3 member 2)
- SPPL2B (signal peptide peptidase like 2B)
- TCP10L3 (t-complex 10 like 3 (pseudogene))
- CD4 (CD4 molecule)
- ARHGAP35 (Rho GTPase activating protein 35)

Down-regulated or lower (124):
- HSD17B11 (hydroxysteroid 17-beta dehydrogenase 11)
- UFM1 (ubiquitin fold modifier 1)
- ACO2 (aconitase 2)
- RAB27A (RAB27A, member RAS oncogene family)
- EPS8 (EGFR pathway substrate 8, signaling adaptor)
- SGF29 (SAGA complex associated factor 29)
- DYRK2 (dual specificity tyrosine phosphorylation regulated kinase 2)
- BCL10 (BCL10 immune signaling adaptor)
- SMARCA4 (SWI/SNF related BAF chromatin remodeling complex subunit ATPase 4)
- REX1BD (required for excision 1-B domain containing)
- HLA-DMA (major histocompatibility complex, class II, DM alpha)
- CD55 (CD55 molecule (Cromer blood group))
- ZNF813 (zinc finger protein 813)
- CCL5 (C-C motif chemokine ligand 5)
- DDAH1 (dimethylarginine dimethylaminohydrolase 1)
- COASY (Coenzyme A synthase)
- ABCA2 (ATP binding cassette subfamily A member 2)
- CPNE6 (copine 6)
- CDC14A (cell division cycle 14A)
- STIMATE (STIM activating enhancer)
- TOP2A (DNA topoisomerase II alpha)
- ZNF783 (zinc finger protein 783)
- CRYZ (crystallin zeta)
- CORO1A (coronin 1A)
- BID (BH3 interacting domain death agonist)
- ZNF83 (zinc finger protein 83)
- CRB1 (crumbs cell polarity complex component 1)
- ARFGEF1 (ARF guanine nucleotide exchange factor 1)
- APOC4 (apolipoprotein C4)
- APOOL (apolipoprotein O like)
- CLEC4M (C-type lectin domain family 4 member M)
- GATA4 (GATA binding protein 4)
- ADM (adrenomedullin)
- GUF1 (GTP binding elongation factor GUF1)
- C2 (complement C2)
- ERG28 (ergosterol biosynthesis 28 homolog)
- MAPKBP1 (mitogen-activated protein kinase binding protein 1)
- CEACAM5 (CEA cell adhesion molecule 5)
- ATP9A (ATPase phospholipid transporting 9A)
- EHMT1 (euchromatic histone lysine methyltransferase 1)
- CHD7 (chromodomain helicase DNA binding protein 7)
- CCDC81 (coiled-coil domain containing 81)
- GDPD5 (glycerophosphodiester phosphodiesterase domain containing 5)
- BCLAF1 (BCL2 associated transcription factor 1)
- ABHD3 (abhydrolase domain containing 3, phospholipase)
- NPBWR2 (neuropeptides B and W receptor 2)
- CETN3 (centrin 3)
- ZNHIT6 (zinc finger HIT-type containing 6)
- APOD (apolipoprotein D)
- EVA1B (eva-1 homolog B)
- LCOR (ligand dependent nuclear receptor corepressor)
- CPEB1 (cytoplasmic polyadenylation element binding protein 1)
- CADM4 (cell adhesion molecule 4)
- CLN3 (CLN3 lysosomal/endosomal transmembrane protein, battenin)
- FAM163A (family with sequence similarity 163 member A)
- ZNF79 (zinc finger protein 79)
- FN3K (fructosamine 3 kinase)
- ZNHIT2 (zinc finger HIT-type containing 2)
- CLUL1 (clusterin like 1)
- CDH6 (cadherin 6)
- QTMAN (queuosine-tRNA mannosyltransferase)
- CD58 (CD58 molecule)
- ASAP3 (ArfGAP with SH3 domain, ankyrin repeat and PH domain 3)
- KPLCE (KPRP N-terminal and LCE C-terminal like protein)
- CD3E (CD3 epsilon subunit of T-cell receptor complex)
- IKBKE (inhibitor of nuclear factor kappa B kinase subunit epsilon)
- ZNF821 (zinc finger protein 821)
- ATXN7L1 (ataxin 7 like 1)
- BNIP3L (BCL2 interacting protein 3 like)
- ILRUN (inflammation and lipid regulator with UBA-like and NBR1-like domains)
- CDK13 (cyclin dependent kinase 13)
- COL8A1 (collagen type VIII alpha 1 chain)
- JADE2 (jade family PHD finger 2)
- CD33 (CD33 molecule)
- ACOX1 (acyl-CoA oxidase 1)
- ASGR2 (asialoglycoprotein receptor 2)
- BRCA2 (BRCA2 DNA repair associated)
- BABAM2 (BRISC and BRCA1 A complex member 2)
- CORT (cortistatin)
- HGFAC (HGF activator)
- PIGB (phosphatidylinositol glycan anchor biosynthesis class B)
- IKBKB (inhibitor of nuclear factor kappa B kinase subunit beta)
- TPD52L2 (TPD52 like 2)
- RBM6 (RNA binding motif protein 6)
- TCERG1 (transcription elongation regulator 1)
- APOL1 (apolipoprotein L1)
- ARIH1 (ariadne RBR E3 ubiquitin protein ligase 1)
- ATP8A1 (ATPase phospholipid transporting 8A1)
- PCLAF (PCNA clamp associated factor)
- BRD4 (bromodomain containing 4)
- SDHAF3 (succinate dehydrogenase complex assembly factor 3)
- RALB (RAS like proto-oncogene B)
- ADD3 (adducin 3)
- PMP22 (peripheral myelin protein 22)
- ATG3 (autophagy related 3)
- GYS1 (glycogen synthase 1)
- FOXI1 (forkhead box I1)
- CIB2 (calcium and integrin binding family member 2)
- CHRNA4 (cholinergic receptor nicotinic alpha 4 subunit)
- ZNHIT3 (zinc finger HIT-type containing 3)
- ELAVL1 (ELAV like RNA binding protein 1)
- BCKDK (branched chain keto acid dehydrogenase kinase)
- DYNC2LI1 (dynein cytoplasmic 2 light intermediate chain 1)
- ZNF787 (zinc finger protein 787)
- EIF3M (eukaryotic translation initiation factor 3 subunit M)
- COTL1 (coactosin like F-actin binding protein 1)
- DGCR6L (DiGeorge syndrome critical region gene 6 like)
- TCEA2 (transcription elongation factor A2)
- ATP6V0C (ATPase H+ transporting V0 subunit c)
- SSBP2 (single stranded DNA binding protein 2)
- CRY2 (cryptochrome circadian regulator 2)
- CYB5B (cytochrome b5 type B)
- RACK1 (receptor for activated C kinase 1)
- LINC00574 (long independently transcribed non-coding RNA 574)
- DENR (density regulated re-initiation and release factor)
- ARL3 (ARF like GTPase 3)
- EGOT (eosinophil granule ontogeny transcript)
- ARMH3 (armadillo like helical domain containing 3)
- APRT (adenine phosphoribosyltransferase)
- AIMP2 (aminoacyl tRNA synthetase complex interacting multifunctional protein 2)
- CHRNG (cholinergic receptor nicotinic gamma subunit)
- CACNB1 (calcium voltage-gated channel auxiliary subunit beta 1)
- FASTKD2 (FASTK mitochondrial RNA regulator 2)
- ZMYM2 (zinc finger MYM-type containing 2)

Set: CPC017 SKB 24H-piplartine-10.0
